# BDKRB2 knockdown 96h MCF7

Organism: Homo sapiens
Source: Enrichr library L1000 Kinase and GPCR Perturbations
Set type: genes differentially expressed after knockdown, knockout, mutation or overexpression of the named gene
Resource: https://clue.io/

Up-regulated or higher (300):
ALX4, DRD5, PFKFB4, PRDM11, MTHFD2L, ASIC3, GGTLC2, TARS2, RABGGTA, LOC100507164, FASTKD3, PRKACA, MS4A2, RARS1, FAM182B, APEX2, NDUFAF1, PIGP, UQCC1, NR1H2, CBR1, RBM4, RPL19, KCNA10, KAT2A,
IKZF2, MDM4, OGA, ULK4, ZFHX2, MAN2C1, SHCBP1L, GJA8, SLC19A4P, NPY6RP, GLRX5, AGRP, CAAP1, OPRD1, RAB40AL, ARHGAP4, WRNIP1, APOL5, CLSTN3, DTWD1, PRB4, TAAR3P, CCT8L2, RBM25, EEF1A1,
CHAT, AGTR1, DCAF1, PHC3, GATA3, GRIN1, PPIA, RTCA, RPS18, ENTREP2, HAP1, RPS10, TAS2R3, PLEKHA4, SAA4, TBX5, DBP, GPATCH4, NPY, HTR4, TUBGCP4, DNAH9, RO60, IFT56, ERICH1,
CSNK1G1, SSX3, TRPM3, RBM28, FEM1B, CYLC2, CFAP74, RPS15, ATP6V1D, NPR2, KDM5A, MAU2, KCNK15, SLC39A9, WNK1, ENY2, GDF5, IL11RA, RARB, NPEPL1, RBMX2, PPIP5K1, CHRNE, GCKR, BNIP3,
NDOR1, ESPN, OSBP, SPAG4, PROZ, CHST5, PLCH1, APOC3, TBC1D2B, ELP6, CRHR2, ABCC6, C22orf31, TTC1, MRNIP, BMPR1A, ALPK1, UBXN6, SLC39A6, SHBG, IFNA10, DRD2, DNAI7, SNIP1, NECAB3,
SPPL2B, CYCS, STK4, PIGO, CUL2, NGLY1, SSX7, HCG4B, EPO, ZFP64, NENF, APOO, CRHR1, APOA1, TIAM2, TRIM68, OR12D3, TTYH1, SLC6A11, GPSM3, H2BC6, TNS1, LPA, ARHGAP24, MAML3,
MAPKAPK5-AS1, OR7C1, RPL27, JAK3, SCARA3, EPCIP, YJU2, RPS19, NDUFV1, POU2F3, TSR2, DTX3, RPS3A, HOXA2, SF3A1, DPH5, IKZF1, ADARB2, DNASE1, RPS15A, NLRX1, CETN3, OR51E2, TUB, MRPS22,
UNC5C, MFGE8, CCT8, IFNW1, GFRA3, KMT2D, APOE, RPL7A, RAD17, H3C1, NBR2, SYT12, RPL41, TRPV5, HDAC6, MTNR1B, RDH16, TREM2, GTF2A1, PEX11A, CREM, LOC100507424, APH1B, IRF8, PAFAH1B2,
C3orf36, TM2D3, RSL24D1, GJC2, ERN1, LGALS14, OR2B6, PTPRT, NRL, ABHD18, HS6ST1, UBA3, ZNF839, CCDC85B, HNRNPM, KCNJ5, CIAO2B, PRAMEF11, RPS4X, RAD9A, RPS24, HEXA, NDUFB6, TRBC2, ALDH8A1,
WBP1L, EMC2, ZKSCAN1, TPSG1, KIT, ZNF224, ACOT8, MRPS18A, CHMP5, ZNF446, ZCCHC14, RNF185, RNF122, DIS3, CXCR2, USE1, KHDC1L, MON1B, PYROXD1, KRT19P2, GPD1, LMOD1, N4BP2L2-IT2, DHX29, RUSC2,
DDX17, UBQLN3, LHX5, HLA-DQB2, CCDC40, MEOX1, TDRD1, FARSA, FGF22, ADAM11, OR3A1, TAS2R14, ALDOC, HLA-DRB4, RPL23A, HOXA3, TAX1BP1, GPR4, RPL32, RPL21, SPTLC3, ZSCAN31, GABRQ, FLJ20712, NDST1,
HSD17B4, NCKIPSD, ADRA2C, RREB1, RPS12, MLLT10, PRDM8, CUL9, IL9, PLEKHJ1, NOS1, UTP14A, RPL34, TBC1D12, KRT34, EI24, FBXO22, CYP2R1, ZNF154, HCFC2, INHBC, MAPK4, TMEM186, ZNF23, AGFG2

Down-regulated or lower (300):
AARS1, ACOT7, ACTA1, ACTL6B, ACTN3, ADCY1, ADCY3, AGL, AKT3, AMACR, ANKMY1, ANKRD2, ARFGAP3, ARHGEF10L, ARHGEF12, ARHGEF3, ARHGEF7, ASMT, AZGP1P1, B3GNT3, BCAS1, BLCAP, BOLA1, C1orf159, C2orf72,
CA5B, CACNA1S, CACNB3, CAPN11, CAPZA1, CARD10, CBS, CBX2, CBX5, CCDC198, CCL22, CCNE2, CD8B, CDC34, CDC42BPA, CDC6, CDH20, CDIPT, CDK10, CEBPB, CEP85, CHD7, CLCC1, CLIC4, CLTC,
CLUH, CNMD, COX16, CREB1, CRYBB2, CRYBG2, CSN2, CTPS2, DIABLO, DIO3, DNAJC6, DTX4, DZIP1, EGLN2, EIF4G2, ELK4, EMILIN2, ENSA, EPHX3, EPS8, ERBB3, EVA1B, FBXO21, FGF18, FGF20,
FGFR1, FLII, FLNB, FOSL1, FOXE3, FRMD4B, FRS3, FZD5, GABRG3, GATAD1, GBX2, GDF15, GLUD1, GNA11, GOLGA1, GORASP1, GPR176, GPR35, GRHL2, GRM1, GRM8, GSN-AS1, GSTP1, GTF2IRD1, GTF3C4,
HAS2, HCN2, HDGFL3, HIGD2A, HOXC13, HRC, HRH3, HTR1D, ICMT, ICOSLG, IFNGR2, IGF2R, IGLV6-57, ILK, INTS1, IQCE, IQCK, ITFG1, ITGB5, KANSL1L, KCNC4, KDELR2, KIF2C, KLF3, KLHDC10,
KRT8, LARGE1, LDLR, LIMD1, LIMS1, LOC100129648, LOC81691, LPAR2, LRAT, LRCH1, LRRC41, LUZP1, LUZP2, LYPLA1, LYPLA2, LYPLA2P1, MACF1, MAG, MAGI1, MARK2, MBNL2, MBOAT7, MCM4, MFSD11, MGAT4C,
MID2, MIER2, MKS1, MLH1, MNT, MOBP, MON2, MSLN, MYH14, MYH2, MYH6, MYL3, MYOD1, N4BP3, NAGPA, NAV2, NCAM1, NEFL, NFKBIE, NOD2, NOS3, NPAT, NR2F2, NRBP1, NRIP1,
NRP1, NSMF, NUDT15, NUP214, NUP85, OBSL1, OIP5, ONECUT2, OR10H1, OVOL2, PAGE1, PAK3, PARP2, PAWR, PCDHGB5, PDIA2, PEX1, PHF20L1, PLPPR3, PLS1, POLA2, POLQ, PPT2, PRDM16, PRRC2B,
PSMB1, PSMB2, PSMD7, PTAFR, PTPN12, PTTG1IP, PXN, PYCR1, RAB2A, RAB40A, RAB6A, RANBP10, RAP2B, RAPSN, RASSF2, RBBP9, RC3H2, RCVRN, RFC5, RHOBTB1, RIF1, RMND5B, RNF216, RNMT, SAE1,
SALL2, SCN2B, SEMA6A, SERPINB6, SETD4, SETD5, SGCD, SH2B2, SHMT2, SLC16A4, SLC25A42, SLC2A6, SLC35A3, SLC35B1, SLC44A1, SLC5A6, SLC61A1, SLC9A5, SLC9D1, SMAGP, SMARCC2, SORT1, SOSTDC1, SPATA31C2, SPATS2L,
SPSB3, SPTBN2, SPTLC1, SQSTM1, SRPX2, SRR, STK25, SULT1C2, TAF6, TARBP2, TBC1D22B, TCL6, TFAP2C, TFDP3, TGIF2, TJP1, TMEM109, TMEM127, TMEM151B, TRAIP, TRIM32, TRIM44, TRIM45, TRIP10, TRIP11,
TSFM, TTLL7, TUBA3C, TUBAL3, TUBB7P, TUT7, UPK1A, USP53, VAMP4, VGLL4, VPS37B, VPS51, VPS54, WASHC5, WDR62, WFS1, WNT6, YIPF4, YY2, ZFP69B, ZNF197, ZNF273, ZNF589, ZPR1P1, ZWILCH
